Organism: Homo sapiens
Source: Harmonizome dataset Tahoe Therapeutics Tahoe 100M Perturbation Atlas
Set type: drug perturbation
Association: gene-drug perturbation associations by differential expression of gene following drug perturbation
Measurement: gene expression by RNA-seq

Increased expression (100):
ERO1A, PABPC1, EIF4A2, GOLGA4, RBPJ, NUP58, MINDY2, TTC3, ECT2, ADAM10, TXNIP, HSP90B1, RAB6A, MATR3, PPP2R2A, PPP3CA, NBAS, HSPA9, BNIP3L, COG6, NPM1, XPO1, PTBP2, RNMT, TMSB4X,
ENO1, CALU, RNF145, P4HA1, COPB1, BNIP3, CRIM1, KMT2E, PLK2, CYP51A1, INSIG2, CD47, TMF1, ZCCHC7, LOC112694756, BTAF1, TMEM39A, ZMYM2, SRP54, DYRK1A, TOP2B, PRRC1, CNOT6L, MLLT10, KDM6A,
ARRDC3, KIF5B, UBA6, ANP32B, HILPDA, HELZ, QKI, CASC3, ZNF292, SEC23A, SEC24A, IBTK, SUCO, LDHA, NGLY1, ACBD3, SCAF11, USP14, ARF4, PCM1, PGK1, TMEM41B, NCKAP1, ABCA5, ITCH,
CD164, GPR107, RLF, CNOT1, PNISR, PICALM, AP1G1, PHIP, CDC73, CSDE1, COPA, OXSR1, PGM3, SMC3, GDI2, UBR5, SSR1, SCD, TP53BP1, MAP3K2, ARID2, PSME4, TNRC6B, SEC63, ADAM17

Decreased expression (100):
- PDE4D (phosphodiesterase 4D)
- RPS6 (ribosomal protein S6)
- FOXP1 (forkhead box P1)
- PDE4B (phosphodiesterase 4B)
- B3GALT1 (beta-1,3-galactosyltransferase 1)
- TPT1 (tumor protein, translationally-controlled 1)
- AHNAK (AHNAK nucleoprotein)
- RPS8 (ribosomal protein S8)
- RBMS3 (RNA binding motif single stranded interacting protein 3)
- RPL35A (ribosomal protein L35a)
- BMP10 (bone morphogenetic protein 10)
- RPL34 (ribosomal protein L34)
- RPL9 (ribosomal protein L9)
- RPLP1 (ribosomal protein lateral stalk subunit P1)
- PTMA (prothymosin alpha)
- RPL31 (ribosomal protein L31)
- RPL26 (ribosomal protein L26)
- GAPDH (glyceraldehyde-3-phosphate dehydrogenase)
- PKM (pyruvate kinase M1/2)
- EGFR (epidermal growth factor receptor)
- ACTG1 (actin gamma 1)
- NBEA (neurobeachin)
- RPL23 (ribosomal protein L23)
- RPLP2 (ribosomal protein lateral stalk subunit P2)
- RPL37A (ribosomal protein L37a)
- RPS27A (ribosomal protein S27a)
- ZMYND8 (zinc finger MYND-type containing 8)
- RPS25 (ribosomal protein S25)
- RPL36 (ribosomal protein L36)
- RPL19 (ribosomal protein L19)
- RPS19 (ribosomal protein S19)
- ENOX1 (ecto-NOX disulfide-thiol exchanger 1)
- IMMP2L (inner mitochondrial membrane peptidase subunit 2)
- RPS23 (ribosomal protein S23)
- RPL11 (ribosomal protein L11)
- RPS13 (ribosomal protein S13)
- CPED1 (cadherin like and PC-esterase domain containing 1)
- GLI2 (GLI family zinc finger 2)
- RPS29 (ribosomal protein S29)
- FLNB (filamin B)
- DLG1 (discs large MAGUK scaffold protein 1)
- YWHAB (tyrosine 3-monooxygenase/tryptophan 5-monooxygenase activation protein beta)
- NFE2L2 (NFE2 like bZIP transcription factor 2)
- CCND1 (cyclin D1)
- TAS2R14 (taste 2 receptor member 14)
- RPL38 (ribosomal protein L38)
- STAT1 (signal transducer and activator of transcription 1)
- HSP90AA1 (heat shock protein 90 alpha family class A member 1)
- PDGFC (platelet derived growth factor C)
- PYGB (glycogen phosphorylase B)
- IFI16 (interferon gamma inducible protein 16)
- RPS3 (ribosomal protein S3)
- RPS4X (ribosomal protein S4 X-linked)
- RACK1 (receptor for activated C kinase 1)
- RPS21 (ribosomal protein S21)
- GLI3 (GLI family zinc finger 3)
- RPL28 (ribosomal protein L28)
- S100A10 (S100 calcium binding protein A10)
- TTC28 (tetratricopeptide repeat domain 28)
- RPL37 (ribosomal protein L37)
- INPP4B (inositol polyphosphate-4-phosphatase type II B)
- AOPEP (aminopeptidase O (putative))
- RPL18 (ribosomal protein L18)
- UBC (ubiquitin C)
- ANKRD17 (ankyrin repeat domain 17)
- MYL12B (myosin light chain 12B)
- MYO5C (myosin VC)
- SOX6 (SRY-box transcription factor 6)
- EFNA5 (ephrin A5)
- VIM (vimentin)
- RPL7A (ribosomal protein L7a)
- ASAP1 (ArfGAP with SH3 domain, ankyrin repeat and PH domain 1)
- RPL36A (ribosomal protein L36a)
- GNAS (GNAS complex locus)
- RPS15 (ribosomal protein S15)
- HEG1 (heart development protein with EGF like domains 1)
- RPS27 (ribosomal protein S27)
- S100A9 (S100 calcium binding protein A9)
- RPS16 (ribosomal protein S16)
- HMGB1 (high mobility group box 1)
- RPS10 (ribosomal protein S10)
- RPS24 (ribosomal protein S24)
- HNRNPH1 (heterogeneous nuclear ribonucleoprotein H1)
- SMYD3 (SET and MYND domain containing 3)
- RPS12 (ribosomal protein S12)
- PRG2 (proteoglycan 2, pro eosinophil major basic protein)
- GSE1 (Gse1 coiled-coil protein)
- RPL8 (ribosomal protein L8)
- CRPPA (CDP-L-ribitol pyrophosphorylase A)
- UQCRB (ubiquinol-cytochrome c reductase binding protein)
- EXOC6B (exocyst complex component 6B)
- ERC1 (ELKS/RAB6-interacting/CAST family member 1)
- DUSP4 (dual specificity phosphatase 4)
- MACROD2 (mono-ADP ribosylhydrolase 2)
- RPS2 (ribosomal protein S2)
- TCF12 (transcription factor 12)
- PTPRG (protein tyrosine phosphatase receptor type G)
- UGGT2 (UDP-glucose glycoprotein glucosyltransferase 2)
- TUBB4B (tubulin beta 4B class IVb)
- DIAPH3 (diaphanous related formin 3)

Gene list: Vandetanib_SNU-1
Vandetanib perturbation in SNU-1 cell line (Tahoe Therapeutics)
